Organism: Mus musculus
Source: Enrichr library Gene Perturbations from GEO
Set type: genes differentially expressed after knockdown, knockout, mutation or overexpression of the named gene
Resource: http://www.ncbi.nlm.nih.gov/geo/

Up-regulated or higher (393):
1110038F14Rik, 1700006J14Rik, 2610005L07Rik, 3110040M04Rik, 9130221H12Rik, Abcc1, Abcc9, Abcg4, Abhd5, Acadl, Acadsb, Acnat1, Acot10, Acot2, Acot7, Acot9, Acp5, Acss1, Actr8, Adam9, Adap1, Adcy7, Adh1, Adra2b, Agpat4,
Agtpbp1, Ahnak, Aip, Akna, Akr1b8, Alox5ap, Amn1, Ankib1, Ano1, Anxa2, Anxa5, Anxa7, Aph1c, Apol6, Apol8, Aqp3, Arap2, Arfgap3, Arhgap10, Arhgdig, Arhgef1, Arl15, Arl8a, Artn, Asb17,
Atg4b, Atl1, Atp10d, Atp11b, Atp6v1e2, AU015836, B3gnt3, Bag1, Baz1a, Bbln, Bbs10, BC002059, Bnip3, Brca2, Bzw2, C1qtnf12, C330024D21Rik, Ca1, Capg, Casp7, Cast, Castor1, Cbr1, Ccdc141, Ccdc92b,
Ccl27al, Ccl6, Ccng2, Cd2ap, Cd37, Cd55, Cd59a, Cd59b, Cd99l2, Cdc42ep4, Cdkn1a, Cecr2, Cenpw, Cep104, Cep120, Cep97, Cfap57, Chga, Cish, Ckap2, Cklf, Clcn6, Clic1, Cmpk2, Cmtm4,
Cnot12, Cog1, Colec10, Cox11, Cpm, Crip1, Crip2, Crtap, Cryz, Ctnnal1, Cttnbp2nl, Cyb5r1, Cyp39a1, Cyp4f39, Dcn, Dctn6, Depp1, Dffb, Dkkl1, Dnaaf9, Dnph1, Dok4, Dync1li2, E2f2, Ehbp1l1,
Eif1b, Eif2ak3, Elavl3, Elmo3, Eml2, Entpd7, Epha8, Eps15l1, Ermp1, Ezr, F930017D23Rik, Fahd1, Fam114a2, Fam177a, Fam220a, Fam89b, Fbxl13, Fbxl2, Fbxo10, Fbxo48, Fdx2, Fgr, Fn3k, Folr2, Fras1,
Frrs1, Galnt10, Gas6, Gcnt1, Gkap1, Glipr2, Gm21953, Gng2, Golga7b, Gpr150, Gprc5a, Gsk3a, Gss, Gsta3, H1f0, H2-Q8, H2bc22, Hba-x, Hbb-y, Hipk3, Hpd, Hspa4l, Hydin, Ifi213, Ifi27,
Ifi35, Igfbp1, Immp2l, Ip6k2, Iqgap1, Isg20, Itgb1bp1, Itpka, Jpt1, Kctd20, Kdelr3, Kdm4c, Kif21b, Klf3, Klf8, Klhl2, Krit1, Larp4b, Ldb1, Lgals3, Lilra6, Lilrb4a, Lilrb4b, Limd1, Limk2,
Lmna, Lrwd1, Lsp1, Map3k1, Mapre2, Matcap2, Mboat1, Mboat2, Mfap3, Mgst3, Mical1, Mir142, Mir144, Mir15a, Mir15b, Mir1839, Mir300, Mir380, Mir451a, Mir495, Mir543, Mob3a, Mppe1, Msn, Mthfr,
Mtmr1, Mtmr9, Myh7b, Myl7, Myo1d, Myo1f, Myo1g, Myo5a, Nab1, Nde1, Nebl, Nelfcd, Net1, Neu3, Nrbp2, Nrip3, Or51f2, Or9m1b, Orc1, Osbpl1a, Osbpl3, Osbpl8, Osbpl9, Otud1, Pabpc2,
Padi2, Pak4, Paqr6, Parp4, Pawr, Pdia2, Pdlim1, Pepd, Pfkp, Pgam5, Ggt1, Pi4k2b, Pira11, Pira2, Pirb, Pld3, Plec, Plek2, Plekha2, Plekhm3, Plp2, Plxna2, Pms2, Pnma1, Potefam3a,
Ppdpf, Ppp1r9b, Prelid2, Prr13, Prune2, Psmb5, Psmf1, Ptdss1, Tep1, Ptgr3, Pmp22, Pycr2, Ralgapa2, Rap1gap2, Rapgef4, Rbms1, Reep5, Rgcc, Rhbdf2, Rhoc, Rhpn2, Rnasel, Rnf19b, Rnh1, Rpl14,
Rragd, Rsad2, Rtn4, S100a10, S100a8, S100a9, Samd9l, Sema3a, Serpinb1a, Serpinb6a, Setd3, Setd4, Sgcb, Sgms2, Shisal2b, Shroom2, Sidt2, Sike1, Simc1, Slc22a30, Slc25a24, Slc26a1, Slc2a4, Slc35g1, Slc52a3,
Slc60a2-ps2, Slc66a3, Slc6a20a, Smim48, Snx15, Socs2, Sowahc, Sox11, Sparcl1, Spi1, Srp54c, Sun1, Supt3, Svip, Syf2, Syne3, Tapbp, Tbccd1, Tfcp2, Thsd7b, Tinagl1, Tm2d2, Tmem123, Tmem134, Tmsb10,
Tmt1a2, Tmt1a3, Tmx4, Tppp3, Tprg1l, Treml2, Trim13, Trpm6, Trpv2, Tshz1, Tspan14, Tspo, Tspo2, Tube1, Txnl4b, Ubash3b, Ube2j1, Ube2w, Uck2, Unc13d, Upf1, Usp17ld, Usp44, Uvssa, Vasp,
Vezt, Vim, Wbp2, Wdr81, Wdr91, Whamm, Xist, Zdhhc2, Zfp28, Zfp408, Zfp62, Zfp639, Zfp667, Zfp689, Zfp81, Zfp874b, Znhit6, Znrf2

Down-regulated or lower (207):
Slc35d3, Gp1ba, Cd226, Serpine2, Glcci1, Trpc6, Cnn2, Tspan2, Ddx3y, Lyve1, Pde5a, Braf, Dok1, Ston2, Zyx, Angpt1, Cmah, Kcnj5, Slc6a3, Itga6, Gm10644, Tnik, Ltb4r2, Cenpt, Thbs1,
Cd5l, Acat3, Col6a3, Gadd45a, Amot, Pcx, Pros1, Scamp1, Ly6g6f, Htra2, Vsig4, Tmem258, B630019K06Rik, Mpl, AI606181, Ifnl2, Dnajb2, Prkca, Fhl1, Gp9, Or6c8, Ctla2a, Slc30a1, Kmt5c, Rsu1,
Bmp2, Clec1b, Ints6l, F2rl2, Snrpd1, Tmod3, Mpc2, Gcsam, Dapk2, Ptprj, Prkcq, Skint8, Pramel27, Itga2b, Mmrn1, Slc4a5, Tspan18, Hsd3b6, P2rx1, Lat, Prnp, Myct1, Tac2, Slc2a3, Irag1,
Timp3, Chst11, Septin1, Traf5, Or4c115, Vwf, Galnt1, Gpr65, Hpgd, Plaat3, Cela3b, Btnl10, Ppp1r13b, Sap30l, Hif3a, Cyp2d40, Muc20, Nlk, Speer4a1, Srgn, Crtc3, St7, Gfap, Rasgrp2, Tbxas1,
Ryr2, Eif2s3y, Med12l, Serpinb10, Ppbp, Naaladl2, Tspan32, Serpinb2, Mob3c, Ninl, Abcb4, Lrrc4, Jun, Bin2, Myom1, Or14j2, Tmem86b, Ypel4, Dennd2b, Phlda3, Slamf1, Tuba8, Susd4, Dapp1, Ccr3,
Pik3cg, Nrgn, Cd209f, Eef2k, Dusp16, Runx1t1, Cd36, Fli1, Dcaf6, Aqp12, Ikbkg, Dcaf12, Cuedc1, Timm21, Ppm1e, Ldlrad4, Myl9, Sry, Or1n2, Rgs18, AI504432, Iqsec1, Ly86, Nphp1, Ro60,
Alox12, Timd4, Pkhd1l1, Ypel5, Gucy1b1, Cox6b2, Atp2a3, Zfp780b, Pde3a, Kdm5d, Akr1b7, Tnfsf14, Fbxw5, Aqp9, Muc13, Rasa3, Tmem40, Cops2, Gstt3, Itgb3, 9530091C08Rik, Mapk6, F2rl3, Dzip1, Rgs10,
Aebp1, Gp5, Stk10, Pik3r1, H4c12, Grap2, Gstm5, Zfp1000, Fosb, Pbx3, Bbs7, Plek, Aqp1, Mir297b, Rab27b, Maf, Treml1, G6B, Fnip2, Prokr1, Uty, Gvin1, N4bp2, Taf9b, Macf1,
Cfap119, Klf2, Or8s8, Slc6a4, Gnaz, Pf4, Ctsf

Gene set: Klf3 KO mouse GSE35592 sample 2672
Study: GSE35592
